TIPIN
Homo sapiens, Harmonizome dataset CM4AI KOLF21J CRISPRi Gene Perturbation Atlas

TIMELESS interacting protein. The protein encoded by this gene is part of the replisome complex, a group of proteins that support DNA replication. It binds TIM, which is involved in circadian rhythm regulation, and aids in protecting cells against DNA damage and stress. Two pseudogenes and two transcript variants encoding different isoforms have been found for this gene. [provided by RefSeq, Jul 2014] (NCBI Entrez Gene Database, 54962)

Set type: gene perturbation
Association: gene-gene perturbation associations by differential expression of gene A following perturbation of gene B
Measurement: gene expression by RNA-seq

Increased expression (410):
YKT6, CAV3, ZNF30, CENPO, CLPB, NPHP3, USP38, WNT2B, ESRRB, SLC9A5, QPCT, TOR4A, RASL11B, THNSL2, ODAD4, PKNOX2, ZFAT, CXXC1, MTHFR, MROH1, FBXL15, IGFBP6, CHST4, STK36, LSMEM2,
SYDE1, ZNF461, NXPH1, NIPSNAP3A, EPAS1, THAP9, IL22RA1, NEK10, CYTIP, YOD1, USP25, ZNF780A, ZNF583, SPAG17, C16orf95, SLC22A17, USH1C, CTBS, IL1RAPL1, BLACAT1, SLC2A4RG, ARHGEF5, ZNF500, PARP9, PRR5,
NECAB1, ARAP2, SOX8, AKAP14, CCDC81, HGD, RTN2, DZIP1L, ARRDC4, TNS3, ZNF155, MAP7D2, ZNF615, RDH12, ZSCAN26, GLRA2, CA12, SHD, NUDT13, SUSD5, TRIM45, CRIP2, TTLL1, ZNF354B, BCHE,
TDRD7, CACNB3, TMEM100, OR2AG2, ZBTB42, P4HA2, GPLD1, BICC1, SMARCD3, IPCEF1, CORT, AIFM3, FAM194C, SLC2A11, NRROS, NDUFA6, ARSD, COL16A1, SLC15A3, PEX19, SLC43A2, IFIT3, SCAMP5, PNLIPRP2, GPR34,
TBC1D24, SOHLH2, ZNF528, NFASC, TPRA1, YIPF2, FZR1, ADGRG2, HTRA3, ZNF442, ZNF449, NBPF14, COMMD3, ANO1, DPP3, TMEM106A, ZNF225, HTRA1, UTP25, ELOC, DHFR2, TSBP1, MEIOC, SPDYE10, H2AC11,
FERRY3, FSAF1, LY6S, DRC10, SCAND3, MARCHF9, H2AC21, ATP23, ABITRAM, H2BC5, VEGFD, INKA1, HJV, NTMT2, WASHC1, SPMAP2L, PCDHB16, CBLN3, PRKCD, AMZ1, SPRTN, MYH15, RNF113A, ZAN, RUNX1,
PLCB2, CHPF2, NPHP1, APC2, MLPH, COX6B2, TRIM69, SERTAD1, CYP2F1, AGL, ZSWIM1, MAF, TMEM38B, SEMA3F, CDC42BPG, FBXO24, NDN, ANAPC11, HSPA12A, LSM11, ADORA2A, MAP6D1, NGEF, ABCB10, GPR87,
CCDC120, PRR3, EXOC3L2, CCR3, RNF103, ZYX, DDTL, OR10AG1, PINLYP, SPATA21, DDX20, MRI1, MEGF10-DT, CALHM2, EMX1, KLF1, ZNF543, NRL, GET4, DLL1, PINK1, FRAT1, ALKBH2, EFHD1, NEDD9,
FAM209B, C1orf94, KCTD21, HSD17B8, PROSER2, FAM50B, MPV17L, SNTA1, ABCG1, TMEM101, ZGPAT, UBE2D4, DFFB, CCDC9, EID2B, KCNC1, RBFA, ARHGAP27, PLXNC1, C2orf15, TSKU, MPND, DDX60, ZNF700, GRINA,
NOP2, PLEKHS1, TRHR, LMX1A, PPP1R13B, ADCY6, OPTC, SPATA17, CITED1, HGSNAT, WIF1, ZNF605, C10orf105, SLC36A1, UPK1B, RIIAD1, GOLGA8H, GOLGA8A, ADRA2A, MAP10, VGF, PAQR9, SLA, GLDN, CHST10,
THEMIS2, CHRNA6, FNDC4, PCDHA10, FBXO45, FBXO43, NFKB1, AGAP5, KLC2, ANAPC2, TRMT44, LOXHD1, TRIM9, EIF4EBP3, GAMT, PLCD1, NADK2, MTUS2, PSTPIP2, FXYD1, ZNF486, ITGA4, GK, PVALB, EVI5L,
SLCO6A1, VENTX, NKD2, RASEF, DGKK, ARID5A, DPYSL5, CD38, ZNF319, MMRN2, NLRP12, SPIN4, MS4A12, TRMT10A, RIOK3, GPRASP2, ANKRD30B, UAP1L1, SHBG, CPTP, INPP5K, NRG4, AXIN2, SLC10A3, SLC51A,
ADH6, TMEM52, STARD5, PGBD2, BAG3, FZD8, TUBG2, ARMCX5, C19orf84, ZNF382, DOHH, HLA-DRB1, TMC3, CLPSL1, STEAP1, RUMY1, KCTD11, NPTX1, SLC5A5, ZNF264, IL10RB, MPP3, APIP, INTS3, MFF,
MRPL45, MFHAS1, CDCA8, SHCBP1, ZBTB39, PTER, NUDT8, CD151, ATP10A, TMEM169, ASB8, ADRA2B, AADAT, TSC22D3, KBTBD11, SPSB2, MTMR6, ANKHD1, LIPI, ZNF431, MLLT11, NIPAL3, SLC25A19, MRPL35, OTULIN,
PIMREG, CACNA1B, FRG1, COQ8B, SLC11A2, SGSM2, ABCD1, DYRK3, RCCD1, RHOG, ASB13, H4C8, ARHGAP22, EFCAB13, TMEM91, ZNF536, ZSWIM3, HIRIP3, SIGIRR, TOMM34, NLGN2, GEMIN4, EHD3, CUL9, MTFR1,
PDE2A, KPNB1, CUX1, CUTA, BICD1, CBL, SMIM3, AARS1, METAP1, NNAT, SPC24, TMEM237, HMGN4, NDUFAF7, GRAMD1B, S100A11, ZNF384, VCP, TAX1BP3, SYN2, ADGRL3, MSH5, RGS10, ABCC5, SLC18A2,
DTX2, SAMTOR, FBN3, NFE2L2, NHLRC2, SYT12, FEZF1, B3GAT2, PHF19, CYB561D1

Decreased expression (252):
LRRC20, SDHD, CEP135, NQO1, CARNMT1, PLEKHG3, ZNF626, TEAD4, ST6GALNAC5, GPS1, SNW1, RAD50, SLC39A7, RRP7A, IMPA1, PPCS, TAF12, ZNF195, LRRC75A, MARVELD2, NUP88, NSF, ZNF286A, PAPPA, EXOC1,
PM20D2, ARID4A, PRPF4, ARFIP1, ORC1, HMBOX1, AK2, CRLS1, CABYR, CEP78, MDFI, CCZ1, HEXA, EP300, CELF4, ZNF711, ANKRD26, AVEN, RAP2A, LMO7, RAB17, RNF214, PPP1R8, TMEM232, PIK3CA,
CORO2A, MAP2K5, VPS45, MTCL3, CPSF1, MTAP, ALDH7A1, ATXN3, GYG1, MRPS18B, ACSF2, ZNF219, ERCC3, MTIF2, CHUK, SLC4A8, MEN1, BRWD1, DPY19L4, HTATSF1, NSL1, NACC2, CLOCK, TMEM164, IGSF9B,
RHBDD3, PDCL, DGLUCY, SYF2, RUFY2, NUDC, RCC1, HMGN3, SLC9D1, CDK11B, CNP, TCTN3, ZDHHC16, MINDY2, WDFY3, MNAT1, SOS1, ENDOG, OMD, COL9A3, PCDHB5, ZKSCAN4, OGFRL1, RNF217, H3C2,
ATP6V1B2, ZNF585B, SLC43A3, RRP1, GCLM, OSBPL8, LAMB1, RIMKLA, CHPF, IFI30, KITLG, TEC, NUAK1, EEF1AKMT1, PLA2G4C, MUC3A, SYCE2, MGST2, PTGFRN, AGO4, CCDC86, SAXO2, LRRC3B, ZFPM1, TROAP,
TEX9, CBR1, INPP5B, MICALL1, TMEM178A, CENPQ, FAM124B, SUPT7L, SEZ6L2, POP4, ST6GALNAC6, STMN3, MRPL2, IL1RAP, TENM4, ERCC4, TRABD, PDXDC1, DNAJC19, POLR1A, MRPL16, PCGF3, GTF3C5, SPINK5, CDK5RAP1,
TYW3, INKA2, PACSIN3, YJU2B, TRIM14, PRKACA, SLCO4C1, FAXC, TBC1D19, TOB1, CLCC1, SHISA2, INTS1, MINPP1, MLST8, CLIC4, ARHGAP19, GOPC, PSRC1, EXOSC9, PDSS1, HERC1, AP2A1, MAZ, KYAT3,
PUSL1, WDR11, KIRREL1, SNAPC1, CAPRIN2, GLMP, GNG12, POR, DOCK9, TRIML2, ARL6IP4, SF3B5, DCBLD2, FASTKD4, RAD52, TSHZ2, CEP162, ZC3H12C, TMEM203, GARRE1, KBTBD7, ANO7, WBP1L, FBXO46, UBE2L6,
PDRG1, ELK3, PPP1R7, BLOC1S4, TAOK3, CCDC126, PCGF6, PLEC, IARS1, CACNB2, RIF1, SIK3, CREB3L2, STK26, PGRMC1, CPLANE1, MAX, MNS1, ZNF335, ZNF846, AIRIM, DOLPP1, PLAGL2, FMN2, ABHD16A,
KLHL13, DUSP11, FREM1, TRIM16, HEATR3, HSPBAP1, MYOZ3, C21orf58, CLK2, TWF2, ABCA7, FBXW10, GALNT6, ST3GAL2, TSFM, COASY, ZNF709, SLC6A15, DLST, ZNF609, DDIAS, ABT1, SLC25A22, PLK4, ERCC6L,
SKI, ROBO1
